# TRIM6

Organism: Homo sapiens
Source: CM4AI KOLF21J CRISPRi Gene Perturbation Atlas, Harmonizome

Up-regulated genes (211):
ABCC9, ACADM, ACKR5, ADAM15, ADAM7, AGAP2, AKR1C8, APLNR, APOBEC3G, ARAP3, AREL1, ARMH2, ASPA, ATG2B, ATOX1, B3GNT6, BAHCC1, BEST1, BHMT2, BNC1, C17orf107, C17orf67, C22orf42, C9orf57, CARD9,
CD80, CD8A, CD8B2, CFI, CHRD, CIITA, CIMAP1A, CIROP, CLEC14A, CLEC20A, CNN2, CRB2, CRTAM, CSNK2A3, CXCR5, CYP3A4, DCTPP1, DDX28, DND1, ECM1, EDN2, EMC7, ERVV-2, ERVW-1, ESPNL,
FAM177B, FITM1, GDPD3, GDPD4, GH1, GIPC3, GJD2, GLIS1, GNGT2, GOLGA6D, GOLGA8N, GPKOW, GPR132, GPR21, GPR75, GRIN1, GRXCR1, GRXCR2, H1-6, H3-7, H3C14, HAL, HBA1, HBG2, HHATL,
HLA-DQA1, HP, HPR, HRCT1, HRNR, HS3ST5, HTRA4, IFIT2, IGF1R, IL1RAP, IL25, IL5, ITGB7, KATNB1, KCNA1, KCND3, KCNJ8, KCNK2, KCNS1, KCNV1, KDM1A, KLK13, LIX1, LOXL4, LYNX1,
MARCHF10, MC5R, MCTP1, MEAF6, MEGF11, MFSD6L, MGA, MMP10, MPL, MS4A15, MTHFD1L, MYBPC3, MYH13, MYO5A, MYOC, NCKAP1L, NKPD1, NLRP6, NOTCH2NLB, NR1I3, NR2F1, NTSR2, OR14A2, OR2A2, OR2J3,
OR2T8, OR7D2, OVCH1, OXNAD1, P2RY6, PAPOLB, PASD1, PAX5, PCDHB13, PCDHB6, PCP2, PDCD4, PDK4, PEX5L, PHF24, PLGLB2, PNLIPRP1, PPP1R9B, PRR15L, PTPN20, PTPRK, PXT1, RC3H1, REN, RLN3,
RMND5A, RNF130, RNF215, ROR2, RPA3, RSPH10B, RTL9, SBSN, SERPINA12, SERPINB5, SERPINC1, SERPINI2, SERTM1, SGSM1, SIK3, SLC25A34, SLC36A3, SLC6A1, SLC6A4, SLC9A6, SMC1B, SMIM22, SMPDL3A, SOCS2, SP100,
SPDYC, SPEM1, SPNS3, SPOCK2, SPTLC2, SRGAP3, SRSF5, ST6GALNAC2, STAT5A, STRA6, SYCP2, SYTL4, TAS2R5, TBPL2, TDRD10, TENM2, TENT4B, TEX29, THAP3, TMIGD3, TMPRSS11D, TMPRSS9, TP53I13, TREML1, TRIM60,
TTC39B, TTC9B, TTLL8, UNC5A, WFDC1, YPEL4, YY2, ZC4H2, ZNF618, ZRANB2, ZWINT
